# CRCGN016_MCF10A.TP53.M_24H:E15

Organism: Homo sapiens
Source: Harmonizome dataset Carcinogenome Chemical Perturbation Carcinogenicity Signatures
Set type: small molecule perturbation
Association: gene-small molecule perturbation associations by differential expression of gene following small molecule perturbation
Measurement: gene expression by L1000 assay

g-butyrolactone 10.99 um perturbation at 24 h in MCF10A.TP53.M (Carcinogenome)

Increased expression (5):
FGFR4, ADAM10, ID2, MELK, MMP1

Decreased expression (5):
HSPA8 PCCB EIF5 GRN PIK3R4
